Gene set: Pioglitazone_A-427
Species: Homo sapiens
Database: Harmonizome dataset Tahoe Therapeutics Tahoe 100M Perturbation Atlas
Description: Pioglitazone perturbation in A-427 cell line (Tahoe Therapeutics)
Set type: drug perturbation
Association: gene-drug perturbation associations by differential expression of gene following drug perturbation
Measurement: gene expression by RNA-seq

Increased expression (100):
- ANXA1 (annexin A1)
- HNRNPA2B1 (heterogeneous nuclear ribonucleoprotein A2/B1)
- EEF2 (eukaryotic translation elongation factor 2)
- AHNAK (AHNAK nucleoprotein)
- SLC2A3 (solute carrier family 2 member 3)
- HNRNPU (heterogeneous nuclear ribonucleoprotein U)
- HSP90AB1 (heat shock protein 90 alpha family class B member 1)
- PDK4 (pyruvate dehydrogenase kinase 4)
- ZBTB20 (zinc finger and BTB domain containing 20)
- CKAP5 (cytoskeleton associated protein 5)
- CCDC47 (coiled-coil domain containing 47)
- GSK3B (glycogen synthase kinase 3 beta)
- BRWD1 (bromodomain and WD repeat domain containing 1)
- HNRNPA1 (heterogeneous nuclear ribonucleoprotein A1)
- VPS8 (VPS8 subunit of CORVET complex)
- USP9X (ubiquitin specific peptidase 9 X-linked)
- ARRDC3 (arrestin domain containing 3)
- ARHGAP12 (Rho GTPase activating protein 12)
- EIF4B (eukaryotic translation initiation factor 4B)
- POLR2A (RNA polymerase II subunit A)
- SPTBN1 (spectrin beta, non-erythrocytic 1)
- PHF3 (PHD finger protein 3)
- PJA2 (praja ring finger ubiquitin ligase 2)
- SBNO1 (strawberry notch homolog 1)
- LARS1 (leucyl-tRNA synthetase 1)
- TXNRD1 (thioredoxin reductase 1)
- ANKRD36 (ankyrin repeat domain 36)
- EIF4A2 (eukaryotic translation initiation factor 4A2)
- NEBL (nebulette)
- MARCHF6 (membrane associated ring-CH-type finger 6)
- CPOX (coproporphyrinogen oxidase)
- DYNC1H1 (dynein cytoplasmic 1 heavy chain 1)
- GANAB (glucosidase II alpha subunit)
- DCTN1 (dynactin subunit 1)
- HIVEP2 (HIVEP zinc finger 2)
- KIF5B (kinesin family member 5B)
- EEF1A1 (eukaryotic translation elongation factor 1 alpha 1)
- OS9 (OS9 endoplasmic reticulum lectin)
- CEP250 (centrosomal protein 250)
- DSPP (dentin sialophosphoprotein)
- RBPJ (recombination signal binding protein for immunoglobulin kappa J region)
- TAF15 (TATA-box binding protein associated factor 15)
- FMNL2 (formin like 2)
- YES1 (YES proto-oncogene 1, Src family tyrosine kinase)
- ESYT2 (extended synaptotagmin 2)
- CHD1 (chromodomain helicase DNA binding protein 1)
- PCBP2 (poly(rC) binding protein 2)
- NCEH1 (neutral cholesterol ester hydrolase 1)
- AKT3 (AKT serine/threonine kinase 3)
- GIGYF2 (GRB10 interacting GYF protein 2)
- RHBDD1 (rhomboid domain containing 1)
- LAMC1 (laminin subunit gamma 1)
- ERC1 (ELKS/RAB6-interacting/CAST family member 1)
- RPL41 (ribosomal protein L41)
- PPP1R21 (protein phosphatase 1 regulatory subunit 21)
- FER (FER tyrosine kinase)
- SERINC1 (serine incorporator 1)
- EGLN1 (egl-9 family hypoxia inducible factor 1)
- GFPT1 (glutamine--fructose-6-phosphate transaminase 1)
- MED13L (mediator complex subunit 13L)
- CRISPLD1 (cysteine rich secretory protein LCCL domain containing 1)
- AHCTF1 (AT-hook containing transcription factor 1)
- P4HA1 (prolyl 4-hydroxylase subunit alpha 1)
- SPAG9 (sperm associated antigen 9)
- HELB (DNA helicase B)
- PLK2 (polo like kinase 2)
- TNRC6B (trinucleotide repeat containing adaptor 6B)
- YTHDC1 (YTH N6-methyladenosine RNA binding protein C1)
- SUPT5H (SPT5 homolog, DSIF elongation factor subunit)
- FNBP1L (formin binding protein 1 like)
- ZFC3H1 (zinc finger C3H1-type containing)
- EPS15 (epidermal growth factor receptor pathway substrate 15)
- KLHL24 (kelch like family member 24)
- HNRNPK (heterogeneous nuclear ribonucleoprotein K)
- CDK19 (cyclin dependent kinase 19)
- KMT2C (lysine methyltransferase 2C)
- CEP350 (centrosomal protein 350)
- DDX3X (DEAD-box helicase 3 X-linked)
- MYH9 (myosin heavy chain 9)
- HNRNPH3 (heterogeneous nuclear ribonucleoprotein H3)
- ARL6IP1 (ARL6 interacting reticulophagy regulator 1)
- ZNF292 (zinc finger protein 292)
- PLEC (plectin)
- SPTAN1 (spectrin alpha, non-erythrocytic 1)
- VPS41 (VPS41 subunit of HOPS complex)
- AFDN (afadin, adherens junction formation factor)
- AXIN2 (axin 2)
- KDM3A (lysine demethylase 3A)
- BAZ2A (bromodomain adjacent to zinc finger domain 2A)
- ATRN (attractin)
- GABARAPL1 (GABA type A receptor associated protein like 1)
- HNRNPR (heterogeneous nuclear ribonucleoprotein R)
- CLDND1 (claudin domain containing 1)
- HIF1A (hypoxia inducible factor 1 subunit alpha)
- APLP2 (amyloid beta precursor like protein 2)
- PIK3CB (phosphatidylinositol-4,5-bisphosphate 3-kinase catalytic subunit beta)
- ARHGEF10 (Rho guanine nucleotide exchange factor 10)
- ECT2 (epithelial cell transforming 2)
- APOLD1 (apolipoprotein L domain containing 1)
- RREB1 (ras responsive element binding protein 1)

Decreased expression (100):
- GAPDH (glyceraldehyde-3-phosphate dehydrogenase)
- HSP90AA1 (heat shock protein 90 alpha family class A member 1)
- SEMA3A (semaphorin 3A)
- TMSB10 (thymosin beta 10)
- VIM (vimentin)
- NLGN1 (neuroligin 1)
- ACTG1 (actin gamma 1)
- HMGA2 (high mobility group AT-hook 2)
- RPS6 (ribosomal protein S6)
- SEMA3C (semaphorin 3C)
- RAB7A (RAB7A, member RAS oncogene family)
- MYL12B (myosin light chain 12B)
- TPI1 (triosephosphate isomerase 1)
- TUBA1B (tubulin alpha 1b)
- ANKRD12 (ankyrin repeat domain 12)
- AREG (amphiregulin)
- PDE4D (phosphodiesterase 4D)
- PFN1 (profilin 1)
- PTMA (prothymosin alpha)
- HMGA1 (high mobility group AT-hook 1)
- RPL35A (ribosomal protein L35a)
- FTL (ferritin light chain)
- ZNF804A (zinc finger protein 804A)
- DCBLD2 (discoidin, CUB and LCCL domain containing 2)
- EGR1 (early growth response 1)
- RTN4 (reticulon 4)
- RPS8 (ribosomal protein S8)
- RPS12 (ribosomal protein S12)
- SMURF2 (SMAD specific E3 ubiquitin protein ligase 2)
- PCDH7 (protocadherin 7)
- RPS2 (ribosomal protein S2)
- LRRTM4 (leucine rich repeat transmembrane neuronal 4)
- POTEF (POTE ankyrin domain family member F)
- ATP5F1B (ATP synthase F1 subunit beta)
- JMJD1C (jumonji domain containing 1C)
- TFPI (tissue factor pathway inhibitor)
- YBX3 (Y-box binding protein 3)
- YAP1 (Yes1 associated transcriptional regulator)
- SMC4 (structural maintenance of chromosomes 4)
- SERPINB2 (serpin family B member 2)
- RPL37A (ribosomal protein L37a)
- RASAL2 (RAS protein activator like 2)
- TMEM41B (transmembrane protein 41B)
- CCND1 (cyclin D1)
- RPS21 (ribosomal protein S21)
- RPS23 (ribosomal protein S23)
- RPL37 (ribosomal protein L37)
- RPS3 (ribosomal protein S3)
- HSP90B1 (heat shock protein 90 beta family member 1)
- ROBO2 (roundabout guidance receptor 2)
- MMP12 (matrix metallopeptidase 12)
- RPL23 (ribosomal protein L23)
- CELF2 (CUGBP Elav-like family member 2)
- RPLP2 (ribosomal protein lateral stalk subunit P2)
- RPL19 (ribosomal protein L19)
- PITPNC1 (phosphatidylinositol transfer protein cytoplasmic 1)
- RPS19 (ribosomal protein S19)
- RPL9 (ribosomal protein L9)
- HSPD1 (heat shock protein family D (Hsp60) member 1)
- RPLP1 (ribosomal protein lateral stalk subunit P1)
- MGAT4C (MGAT4 family member C)
- RPS13 (ribosomal protein S13)
- PRDX1 (peroxiredoxin 1)
- RPL26 (ribosomal protein L26)
- RRM2 (ribonucleotide reductase regulatory subunit M2)
- MAP1B (microtubule associated protein 1B)
- LDHB (lactate dehydrogenase B)
- LOC102724023 (glutamine amidotransferase class 1 domain containing 3B)
- RPS29 (ribosomal protein S29)
- IFIH1 (interferon induced with helicase C domain 1)
- RPS14 (ribosomal protein S14)
- LRPPRC (leucine rich pentatricopeptide repeat containing)
- KPNB1 (karyopherin subunit beta 1)
- GNAS (GNAS complex locus)
- KCNQ5 (potassium voltage-gated channel subfamily Q member 5)
- CNRIP1 (cannabinoid receptor interacting protein 1)
- CCN2 (cellular communication network factor 2)
- STARD4 (StAR related lipid transfer domain containing 4)
- VDAC1 (voltage dependent anion channel 1)
- NUCKS1 (nuclear casein kinase and cyclin dependent kinase substrate 1)
- RPL11 (ribosomal protein L11)
- RPL12 (ribosomal protein L12)
- SRGAP1 (SLIT-ROBO Rho GTPase activating protein 1)
- NAP1L1 (nucleosome assembly protein 1 like 1)
- KRR1 (KRR1 small subunit processome component)
- S100A10 (S100 calcium binding protein A10)
- DLC1 (DLC1 Rho GTPase activating protein)
- PSMA7 (proteasome 20S subunit alpha 7)
- TENM3 (teneurin transmembrane protein 3)
- RPLP0 (ribosomal protein lateral stalk subunit P0)
- SLC38A2 (solute carrier family 38 member 2)
- RPL27 (ribosomal protein L27)
- UAP1 (UDP-N-acetylglucosamine pyrophosphorylase 1)
- CUBN (cubilin)
- EIF4G2 (eukaryotic translation initiation factor 4 gamma 2)
- HSPB1 (heat shock protein family B (small) member 1)
- CBX3 (chromobox 3)
- RPS20 (ribosomal protein S20)
- RPS24 (ribosomal protein S24)
- TUBA1C (tubulin alpha 1c)
